Organism: Homo sapiens
Source: Harmonizome dataset Tahoe Therapeutics Tahoe 100M Perturbation Atlas
Set type: drug perturbation
Association: gene-drug perturbation associations by differential expression of gene following drug perturbation
Measurement: gene expression by RNA-seq

Increased expression (100):
PTMA, RPL4, HSP90AB1, RPS2, RPL37A, RPS3, RPS6, CENPF, RPL26, EZR, RPS12, GOLGA4, RPS8, RPL13A, RPLP1, TOP2A, HSP90AA1, HSP90B1, RPL12, EIF1, SET, MKI67, PRRC2C, RPL9, GBE1,
RBM25, RPL35A, HNRNPA1, SMC3, ENO1, AKAP9, RPL17-C18orf32, RPS19, RPL18, RPS27A, DUSP4, RPL36, ANKRD12, NQO1, TMSB4X, NAV2, ARL6IP1, NAP1L1, BNIP3, RPLP2, PRELID2, RPL23, TMF1, DIAPH3, SQSTM1,
CALM2, MT2A, RPL31, B2M, FTL, RPL5, SRRM2, ARL4C, HMGB2, ENO2, CBX3, RPS18, OGA, TMSB10, RPS17, RPS27, NPAS2, ANP32B, CENPE, MXI1, ASPH, KTN1, LUC7L3, HILPDA, PABPN1,
RPL35, RACK1, PPIG, RPL37, HDGF, AKAP12, AGAP1, ERO1A, NUCKS1, SMC4, CDV3, KIF5B, RRBP1, PNN, APLP2, NPM1, VIM, TMEM14B, TBC1D22A, RPL34, PTPRF, EIF2S2, DNAJC5, GYS1, CKAP2

Decreased expression (100):
GAPDH, HSPA5, SSBP2, PDE4D, NFAT5, AHNAK, VCL, EGFR, FOXP1, ZFAND3, PDE4B, RBMS3, HDAC9, EML4, ADAM10, ECT2, PKM, CPED1, TBL1XR1, B3GALT1, RHOA, ANKRD17, PARD3, KDM3A, MKLN1,
PPP2R2A, RTN4, EIF4A2, PTPRG, ITGB1, ANKRD11, CNOT6L, CCNL1, POTEF, NBEA, SPATS2L, CYB5B, IMMP2L, RHEB, PUM2, WAC, IARS1, SOX6, USP3, CDC73, RAB1A, ZEB1, ARIH1, UBR5, TPT1,
TJP1, CNOT1, MSI2, NAMPT, ZNF644, DOCK3, GARS1, NCKAP1, INPP4B, NF1, PABPC1, GLI3, DPYD, TFG, NCEH1, ADAM9, BMP2K, TNPO1, FBXO11, ENOX1, LUC7L2, TNFRSF11B, TCF7L2, ELOVL5, UHMK1,
PDGFC, YAP1, GNB1, NFIA, CD47, APP, EPS8, NT5C2, SLC7A11, OSMR, TXNRD1, MLIP, ZNF438, DHX15, QKI, PRRC1, EIF4G2, TSC22D1, XRN2, SENP6, POU2F1, SMCHD1, GPHN, UBC, CORO1C

Gene set: Dorzolamide (hydrochloride)_SNU-1
Dorzolamide (hydrochloride) perturbation in SNU-1 cell line (Tahoe Therapeutics)
